Preleukemic Thymocytes Island Rnaseq Dacpdx GSE155336 1
Homo sapiens, Enrichr library RNAseq Automatic GEO Signatures Human

Study: GSE155336
Set type: genes differentially expressed between conditions of a GEO RNA-seq study

Up-regulated or higher (250):
CD8A, SELL, WDR55, DCP2, XPO7, NFIX, H3-5, BIN1, PYHIN1, SNX3, SMIM14, RGS18, MAML1, PHF19, FAM117A, RAP1B, PLAG1, SLC22A23, TRIB2, CORO1B, LACTB, HSP90AB6P, ACSL5, ARL6IP1, TNFRSF9,
CHEK2, HBB, CAPN12, SLC66A3, WDR26, MAP4K2, SLFN12L, ACTN4, PHLDA3, RBM4B, RP11-343B5.1, DGCR8, CRYBB2P1, DCDC1, PHF10, SNX18, ISG15, TMPRSS4, AC009060.2, HIPK2, SCRG1, ARRB1, DSE, PROM2, RP11-229A12.2,
NCSTN, FGR, DENND4B, RDX, RNF213, CARNMT1, DYNLL1, TMEM266, SNX15, FGD4, RP11-697N18.1, TAF10, ENC1, TNRC6B, MKRN1, GAPVD1, APBA3, EIF3I, TOMM70, ACSM3, HERC1, TENT5A, ARHGEF6, SIGIRR, TMC4,
MARCHF3, HNRNPH2, RP1-182O16.1, ST8SIA1, CTR9, CD53, FRYL, NETO2, KLF3, SUSD1, ADD3, GPX1, RFTN2, CBLB, KLRD1, NSF, ZNF493, AF131215.1, S1PR1, MTRNR2L13, NFIA, OGG1, DMXL2, IL6R, UBN2,
ZNF90, OR7E94P, LAMP2, PABPC3, ARHGAP1, ARHGEF12, HOMER2, IKZF3, FIZ1, AP1AR, HBG2, TRANK1, H2BC15, PXK, UHRF2, KAT2B, SPPL2A, SPIN4, SHFL, CTSA, ORAI1, PDIA6, ZEB2, UBE2F, ADAMTS4,
TLE1, CRACR2A, NPM1P8, CLTC, HNRNPKP3, RP11-166J22.1, CD24, EXT1, OPHN1, H4C15, FTH1P2, GPR85, SACK1F, BLVRB, BSCL2, HOOK3, UPP1, USP34, RIGI, ACTN1, HLCS, LCOR, MEMO1, C5AR2, H2AX,
RP3-406A7.3, AKR1C2, MAF, STAT2, ELL2, CLTA, TNFAIP8, SFXN5, SSBP3, CLEC2D, ANXA3, RPSAP28, SULT1A3, RNF24, RP5-837J1.1, DDX3X, GLIPR2, ATF7IP, TMEM65, CORO2A, COLEC12, PHKB, SPDYE10, SNX14, LYN,
ABCC9, SNX19, AKR1C1, HECTD4, RPS15AP25, KDM7A, RP11-315D16.2, ACTG1P9, FNDC3B, COTL1, SP4, INPP5B, KCNB1, UGDH, BCL2L13, ASAP1, MTMR3, GGA1, RBM5, INPP4A, GABARAPL2, IFT20, STARD3NL, CRAMP1, TLE4,
CPEB4, SSTR2, NUPR1, NFE2, SAR1B, ISG20, EIF1, CENATAC, CKAP4, RYBP, TPM1, RASGRP3, WHAMMP3, ACOT8, ASAH1, H2AJ, PLTP, H2AC25, MTA2, P2RY8, RPLP1P11, CROT, PHLDB1, ACSL6, MAPKBP1,
AMMECR1, SCAMP4, ZNF799, ANK1, ITGA1, BMPR1A, DSTNP2, CDKL5, CYP4V2, PLAC8, NSD3, COPZ1, SLC25A45, IGIP, TARBP1, RP11-864N7.2, SLCO1A2, AMZ1, TUBB2A, SULT1A1, PHF2, BAP1, RPS23P7, SCLT1, ZMYND8

Down-regulated or lower (250):
A1BG, ABCE1, ABHD17B, ABT1, ACAT2, ADK, AEBP1, AKAP1, ALKBH4, ATF4, ATP1B3, ATXN10, B3GNT4, BCL2, BDH1, BMS1, BTBD10, BTF3L4, BZW1, C15orf61, C19orf47, C19orf53, C3orf18, CAMK1D, CAMLG,
CARM1, CASKIN1, CBX3, CCDC59, CCDC82, CD302, CEBPZ, CENPH, CHLSN, CHRAC1, CHRNA3, CIAPIN1, CISH, CMSS1, CNOT7, CNOT9, COX19, CSDE1, CSNK1G2, CTPS1, DDA1, DDX21, DDX24, DHRS1, DHX40,
DIMT1, DLEU1, DNAJB1, DNTT, DOC2A, DOK4, DUS4L, DUSP6, EBNA1BP2, EFTUD2, EHBP1, EID2, EIF1AX, EIF5B, ELP5, EME2, EML5, EXOSC6, EXOSC9, FABP5, FADD, FADS1, FAM204A, FDX2, FERMT2,
FH, FSAF1, FSD2, FYN, GALNT6, GCC1, GDE1, GFER, GNL2, GNPDA1, GPAT4, GPHRB, GRK5, GRSF1, GTF2H3, GTPBP4, H3C8, HDAC7, HNRNPDL, HSP90AB1, ICE2, IFNAR1, IMMP2L, IMP4, INSIG1,
KAZN, KCTD2, KHSRP, KIAA0930, LEF1, LPCAT3, LRRC58, LYAR, MAL, MAP7D3, MBD2, MCFD2, MCM6, MCMDC2, MCUB, MED6, METTL2A, MIMS1, MRGBP, MRPL3, MRPL47, MRPS35, MRRF, MTF2, MTHFD1L,
MTHFD2L, MVK, NAA50, NACA4P, NAP1L1, NAT10, NCOR2, NDUFA1, NDUFA5, NDUFB4, NDUFS6, NKAPD1, NOL7, NOP14, NOP58, NOP9, NOTCH3, NPM1, NUCKS1, NUP62, NUP93, NXT1, OAS3, OCIAD2, OGFOD1,
PA2G4, PAFAH2, PAICS, PARD3, PARVG, PDE7A, PDK1, PDSS1, PEBP1, PELI2, PIGM, PITPNA, PKIG, PMAIP1, POLR2E, POMP, PPHLN1, PPIA, PPIP5K2, PRELID1, PRELID3B, PRICKLE4, PRPF40A, PSMA6, PSMD14,
PSMD7, PSMD9, PTGDR2, PWP1, RAB11FIP1, RAB3GAP1, RAD50, RAE1, RAG1, RBM15B, RNF2, RNMT, RPL17-C18orf32, RPL36A-HNRNPH2, RPS4Y1, RPUSD4, RRP1, RRP1B, RSL24D1, RTRAF, RUVBL1, SCD, SELENOH, SERPINE1, SH3BGRL,
SHLD2, SLA, SLC25A46, SLC30A9, SLC39A14, SMAD6, SMARCE1, SNRPA1, SNU13, SNX8, SPDYE3, SPINT2, SQLE, SRSF3, SSB, SSBP1, STAU1, TAF4B, TCAF2, TCERG1, TCP1, TFDP1, TIMM23B, TIPRL, TLE3,
TMA16, TOMM22, TRMT6, TSPAN3, TSR1, TUBA1A, TUBA1B, TUBB, UBE2I, UBL4A, URI1, WASHC2C, WDR83, WHAMMP2, ZBED3, ZCRB1, ZDHHC23, ZEB1, ZNF22, ZNF232, ZNF252P, ZNF286B, ZNF579, ZNF747, ZNG1B
